PRKAR1B
Homo sapiens, CM4AI KOLF21J CRISPRi Gene Perturbation Atlas, Harmonizome

Up-regulated genes (275):
TMC3, SGCD, NPB, ZSCAN16, KLK1, SPMIP5, ARHGAP40, ITIH6, UFD1, ZAR1, FLVCR1, TMEM8B, PROKR1, PSMA1, APPL2, LCP2, SYT13, SHD, WFDC6, RNASEH2A, AGAP1, PLGLB1, GATA3, UBQLN4, DOK7,
NPIPA3, CCDC83, CILP, MKRN3, TRIM42, ELMO1, CFAP210, TRIM72, ASB12, ETFDH, TG, ITGAD, CES4A, PDPR, BAHCC1, TRPV5, ODAPH, KLRF2, KASH5, NUDT9, PCDHAC2, RGS8, SCRT2, SLC6A11, CELF3,
UGT2B4, C1QTNF12, NOXO1, DRD2, FAM221B, ALOXE3, PIM3, NLRP7, GID4, ABHD15, GALNT8, LAT, ACP4, PCF11, C1QTNF9, NXPH4, SIRPG, RPS29, ZNF599, TMEM52B, LTB, COPG1, ADGRG3, BTNL8, CIMAP1D,
IL17RD, STAB1, PCDHB11, PLCH2, DCAF12L1, DIABLO, TMEM204, TP63, RAB9B, SUSD2, NRARP, FXYD7, CD40, ZNF396, KLHL5, VILL, NPY2R, CCHCR1, ITGB2, IRX2, KCNJ9, TCAF2, PTPRA, RNF222, SLC25A31,
MS4A12, HAO2, REN, GPR149, GOLGA6C, PRM1, KRIT1, MIXL1, CD44, SEPHS1, PAM16, CSPG4, ISX, PKD2L1, PTPN22, NEU4, ZNF703, GP1BA, TTLL8, UPK1B, DSCAML1, C5orf58, OR2A5, QRFP, GALK2,
ALDOB, ASAH2, UPF3A, FGF8, DENND2A, GZMH, ALG3, NDUFS5, BCAS1, URB2, ASIC3, ZNF813, OR2L5, TRIP6, TNNI1, MYL10, ANKRD61, HORMAD2, LYRM9, KLHL35, CRB3, FAM216B, SLC46A3, UBAC2, COMMD7,
CDKN2D, MS4A15, GLB1L, CRYL1, URGCP, FBXO47, ALX4, MYH3, SLC25A41, DDX4, ANKAR, RAMAC, FAM20A, KLHL33, CMTM2, SERPINA10, RMDN3, ERFL, ZMYND12, TFF2, CELF6, PAGE4, OLAH, FRS3, SPIN2B,
LOC124902436, ANO3, ZNF738, TUBB8, ZNF705D, MLIP, SAA2, PAX2, LPCAT1, TRIM60, LCP1, ZNF679, TRPM1, PAQR5, CDKL2, VPREB3, OSMR, FAM240A, SNRPD3, CXorf58, TPRG1L, MTNR1B, PLAAT4, RASGRF1, NAT16,
LBHD1, CA7, SQOR, CLEC20A, BRF1, NOTCH2, SHPK, CTAG2, FNDC11, MUC17, EFCAB8, OXT, TAS2R41, TTC16, PABPC1L2A, LEF1, VSIR, ITGA8, ZNF441, DENND10, NHSL3, FGF23, RXFP2, C6orf118, HID1,
GNL1, ATG4B, SLCO1B3, TMEM139, APOBEC3A, PITPNM1, SEZ6L, MAGEB17, REC114, VWA3A, STIL, CAPSL, SIRT7, LIPH, GPR6, NXPH1, SCG2, EML1, ALG14, NPIPB9, CLDN23, SPN, UBALD1, CPHXL2, AACS,
NCR3LG1, VIT, CNBP, MZB1, ZNF250, ST18, SMIM30, IRS2, PF4V1, PITX2, C20orf144, CHTF8, SMIM45, DPPA3, CRLF2, PIK3R6, TUBB4B, ZKSCAN1, SEPTIN14, GABPA, GPT, MAP3K19, RFTN2, GATA6, SLC6A13
